Gene list: AC-59-ZD79_0.1uM
Species: Homo sapiens
Database: Harmonizome dataset NIBR DRUG-seq U2OS MoA Box Gene Expression Profiles
Description: Dose=0.1uM, N6-Methyladenosine (Novartis, 102175)
Link: https://pubchem.ncbi.nlm.nih.gov/compound/102175
Set type: drug perturbation
Association: gene-drug perturbation associations by differential expression of gene following drug perturbation
Measurement: gene expression by RNA-seq

Increased expression (9):
MYL12B, NT5DC2, RPS16, PPDPF, RPL32, EIF3B, SF3B6, IFI27L2, RNF181

Decreased expression (1):
JPT1
